Organism: Homo sapiens
Source: Enrichr library LINCS L1000 Chem Pert
Set type: genes differentially expressed after treatment with a drug or compound
Resource: https://clue.io/

Up-regulated or higher (45):
- CPNE1 (copine 1)
- CLPX (caseinolytic mitochondrial matrix peptidase chaperone subunit X)
- CFAP45 (cilia and flagella associated protein 45)
- SSBP2 (single stranded DNA binding protein 2)
- MSH6 (mutS homolog 6)
- CRISP1 (cysteine rich secretory protein 1)
- NOTCH1 (notch receptor 1)
- ERG28 (ergosterol biosynthesis 28 homolog)
- CLTA (clathrin light chain A)
- GMNN (geminin DNA replication inhibitor)
- CRK (CRK proto-oncogene, adaptor protein)
- CEP57 (centrosomal protein 57)
- SPP1 (secreted phosphoprotein 1)
- CACYBP (calcyclin binding protein)
- ECEL1 (endothelin converting enzyme like 1)
- DNAJC9 (DnaJ heat shock protein family (Hsp40) member C9)
- CDK10 (cyclin dependent kinase 10)
- AP3S2 (adaptor related protein complex 3 subunit sigma 2)
- BATF (basic leucine zipper ATF-like transcription factor)
- CRISP3 (cysteine rich secretory protein 3)
- HSPH1 (heat shock protein family H (Hsp110) member 1)
- CDK2 (cyclin dependent kinase 2)
- ARID4B (AT-rich interaction domain 4B)
- EHMT1 (euchromatic histone lysine methyltransferase 1)
- CBFA2T2 (CBFA2/RUNX1 partner transcriptional co-repressor 2)
- CTDSP2 (CTD small phosphatase 2)
- CHRDL1 (chordin like 1)
- ARHGAP28 (Rho GTPase activating protein 28)
- RC3H2 (ring finger and CCCH-type domains 2)
- GHR (growth hormone receptor)
- C6orf62 (chromosome 6 open reading frame 62)
- DSG2 (desmoglein 2)
- ADH5 (alcohol dehydrogenase 5 (class III), chi polypeptide)
- CDC20 (cell division cycle 20)
- EP400 (E1A binding protein p400)
- NIPSNAP1 (nipsnap homolog 1)
- CA12 (carbonic anhydrase 12)
- ALG12 (ALG12 alpha-1,6-mannosyltransferase)
- CIZ1 (CDKN1A interacting zinc finger protein 1)
- GZMA (granzyme A)
- APOE (apolipoprotein E)
- GNB5 (G protein subunit beta 5)
- H4C4 (H4 clustered histone 4)
- NAXD (NAD(P)HX dehydratase)
- NTRK2 (neurotrophic receptor tyrosine kinase 2)

Down-regulated or lower (22):
- ACO2 (aconitase 2)
- CACNA1G (calcium voltage-gated channel subunit alpha1 G)
- NR4A2 (nuclear receptor subfamily 4 group A member 2)
- FGFR3 (fibroblast growth factor receptor 3)
- ADSS2 (adenylosuccinate synthase 2)
- CENPS (centromere protein S)
- L1CAM (L1 cell adhesion molecule)
- PPP1R14B (protein phosphatase 1 regulatory inhibitor subunit 14B)
- NR3C1 (nuclear receptor subfamily 3 group C member 1)
- ECPAS (Ecm29 proteasome adaptor and scaffold)
- HTR3A (5-hydroxytryptamine receptor 3A)
- ZNF862 (zinc finger protein 862)
- ITIH4 (inter-alpha-trypsin inhibitor heavy chain 4)
- ASAP2 (ArfGAP with SH3 domain, ankyrin repeat and PH domain 2)
- IPO7 (importin 7)
- APEH (acylaminoacyl-peptide hydrolase)
- IFNA14 (interferon alpha 14)
- MTCL1 (microtubule crosslinking factor 1)
- PPP1R13L (protein phosphatase 1 regulatory subunit 13 like)
- CRELD2 (CRELD disulfide isomerase 2)
- CACNB2 (calcium voltage-gated channel auxiliary subunit beta 2)
- GNL3L (G protein nucleolar 3 like)

Set: CPC009 VCAP 6H-5-nonyloxytryptamine-10.0
